Gene set: Nppb Sensors Mast Cell-Induced GSE125626 1
Species: Mus musculus
Database: Enrichr library RNAseq Automatic GEO Signatures Mouse
Study: GSE125626
Set type: genes differentially expressed between conditions of a GEO RNA-seq study

Up-regulated or higher (250):
1110032F04Rik, 6430548M08Rik, Abca6, Abhd12, Acsl6, Ada, Adam23, Adcy1, Adgrg2, Akap12, Aldoc, Ankrd34c, Ano1, Anxa6, Arhgap44, Arhgef3, Atp11a, Atp1a3, Atp1b1, Atp2b1, Atp2b2, Atp2b3, Atp5f1b, Atp5mc1, Atp6-ps,
Baiap2l1, Bcat1, Blmh, Ca2, Cacng5, Cadps2, Cap2, Carhsp1, Cavin1, Ccdc92, Chchd10, Ckmt1, Clec2l, Clstn2, Clu, Cnst, Cntn1, Colq, Cplx1, Cpne2, Cpne3, Cpne6, Ddah1, Dnajb1, Dnm1,
Dst, Dusp5, Ehd3, Eno2, Epn3, Ermp1, Esrrg, Etl4, Fads6, Fam114a2, Fat3, Fbxo22, Fbxo31, Fbxo40, Fgf9, Frmpd4, Fstl4, Gabra1, Gabrb2, Gabrg1, Gfod1, Gm10600, Gm13301, GM15662, Gm17081,
Gm5859, Golim4, Got1, Gpaa1, Gpd1, Gpr139, Gpr158, Gramd1b, Gria3, Grina, Grm4, Gyg1, Hapln4, Hdac9, Hspb8, Hsph1, Htr1d, Htr1f, Idh3g, Il31ra, Ildr2, Iqsec1, Jak1, Kank2, Kank4,
Kcna1, Kcna2, Kcnc1, Kcnc3, Kcnh7, Kcnj4, Kcnk1, Kcnq3, Ldhb, Lgi2, Lgi3, Lhfpl4, Lpin1, Lrrn1, Lypd1, Mab21l2, Mafb, Map1a, Map3k9, Mapk10, Mapk8ip2, Mark1, Mcam, Mdga1, Mef2c,
Mov10l1, Mtfp1, Naip5, Nat8l, Ndrg2, Ndrg3, Ndufa9, Ndufb9, Ndufs2, Necab2, Nectin1, Nefh, Nefl, Nefm, Nfasc, Npy2r, Ntng1, Ntrk2, Ntrk3, Onecut2, Oxct1, Oxr1, P2ry1, Palm3, Parm1,
Pcdh7, Pcdhgc3, Pde4c, Pfkp, Pgbd5, Piezo2, Plekha6, Pnkd, Pnkp, Pou4f2, Ppargc1a, Ppm1e, Ppm1j, Prkab2, Prkar1a, Prmt8, Prss12, Psmd11, Ptcd1, Ptgr1, Ptpre, Ptprk, Ptprr, Tns1, Pygb,
Rap1gap2, Rasd2, Rasl10b, Rcan2, Rgs5, Rhov, Rom1, RP23-145I16.3, Rph3a, Rrp1, Rtn4rl1, Runx3, S100b, Scn1a, Scn4b, Scn8a, Sec14l1, Sema5b, Spp1, Shc4, Shox2, Skor2, Slc17a7, Slc25a5, Slc38a1,
Slc6a17, Slco5a1, Slit1, Slitrk1, Slitrk3, Slitrk4, Snap25, Sort1, Sparcl1, Spock2, Sptan1, Sptb, Ssbp3, Stac2, Stk35, Stk39, Strbp, Stx1b, Sv2b, Synm, Syt3, Tafa2, Tafa3, Tbx3, Tcf20,
Timm8a1, Tlcd3b, Tmem108, Tmem163, Tmem198b, Tmem45b, Tmem47, Tmem72, Tpcn1, Trak1, Trpm6, Ttc1, Tufm, Unc80, Usp20, Vamp1, Vav3, Vsnl1, Wfs1, Wipf3, Wnt7a, Xpc, Zfp385a, Zfp41, Zfp804b

Down-regulated or lower (250):
Gpbp1, Cnr1, Ptprn2, Cldn9, Nfib, Gal, Hmgn5, Cadm1, Cav1, Ina, Kcnmb2, Amotl1, Ppfia2, Gpr165, Tmt1a3, Cd44, Epha5, Tspan5, Rgs17, Adam10, Bmpr1b, Samd4, Lrrc8b, Idh1, Grb10,
Cpb1, Pnma8a, Ccn3, Dbpht2, B2m, Sh3kbp1, D430019H16Rik, Bex1, Zbtb20, Nrn1, St8sia3, Zeb2, Rnf150, Scn9a, Pappa, Fmnl2, Ndfip2, Pik3r1, Adra2a, Tmem150c, Gap43, Elovl6, Adcyap1, Grm7, Tmem200c,
Col6a1, Plxna2, Sytl3, Tnr, Tmem176a, Atp2b4, Mrgpra3, Gstm6, Nptxr, Celf4, Ncam1, Zcchc12, Casr, Slc22a15, Prokr2, Abcc4, Marcks, Tuft1, Fam124a, Fndc3b, Ret, Lancl2, Pcdh10, Elfn1, Xpr1,
Rragd, Vcan, Srgap1, Slc5a7, Atp1b3, Sh3d19, Tead1, Gm13316, Impact, Tmem176b, Dock4, Alcam, Cacna1e, Kcnk2, Htr1b, Stmn1, Trpm3, Trpa1, Ptger3, Atp8a1, Nudt4, Synpr, Cd9, Celf2, Pkib,
Gpr155, Ctxn1, Minar2, Nectin3, Syt16, Smpd3, Cyp1b1, Slc7a3, Spred2, Vat1l, Lrrk1, Chrna3, Pten, B630019K06Rik, Chrnb4, Stum, Eeig2, Kcnq5, Prkar2b, Cpne4, Stam, Anks1b, Eps15, Col6a2, Ptgdr,
Tmem255a, Tac1, Rap1b, Plpp4, Ctnnd2, Kcnh6, Anxa5, Gpr149, Plxdc2, Capn5, Rspo1, Serinc1, Pcdh1, Lrrc58, Ntrk1, Ppp3ca, Ralgps2, Ighm, Lcorl, C1qtnf7, Tnfaip8, Pirt, Elapor1, Fxyd6, Map9,
Emb, Calcb, Cbfb, Tent5a, Pkia, Cartpt, Nrip1, Mkln1, Lsamp, Mapt, Thbd, Basp1, Peg3, Adcy5, Mrgprx1, Prkcb, Phactr1, GM20721, Mblac2, Kcnv1, Ephx1, Lig1, Negr1, Dgkg, Galr1,
Kalrn, Ids, Nos1, Gfra3, Ngfr, Dclk1, Slc7a14, Arhgap15, Cacna2d1, Esyt3, Ncoa7, S100a11, Aqp1, Gm18349, Stk32a, Cers4, Npy1r, Calm1, Necab1, 1600014C10Rik, Camk2d, Ndnf, Syt7, Casp1, Sh3rf1,
Rab8b, Gpr68, Kcnt2, Sema6d, Cd55, Hgf, Rtn1, Lrrc8d, Frmd4a, Gabrg3, Frzb, Il6st, Greb1l, Syt4, Fgd4, Gng8, Rab27b, Chrnb3, Slc16a12, Vwde, Unc5d, Srcin1, Plagl1, Cnksr2, Chl1,
Kit, Kcng1, Cdhr1, Tspan2, Fkbp1b, Pde3b, Cilp, Csrnp3, Ptgir, Abcc12, Skil, Mst1r, Diaph3, Nrxn1, Fgf1, Cdkl5, Serpinb8, Spock3, Slc16a2, Ly86, Trpc4, Svil, Gpm6a, Calca, Hdgfl3
